Organism: Homo sapiens
Source: Harmonizome dataset LINCS L1000 CMAP CRISPR Knockout Consensus Signatures
Set type: gene perturbation
Association: gene-gene associations by differential expression of gene A following perturbation of gene B
Measurement: gene expression by L1000 assay

Increased expression (249):
GAPDH, TM9SF3, MAGEA3, DHRS2, XIC, MAGEA12, GNAS, GOLGA8A, RELB, SYNM, CD40, FKBP11, GABRP, KRT14, ITGAV, PRKCA, ANPEP, MRPS16, PEG10, HSPA8, EIF5B, ARG2, TM4SF4, AMIGO2, RAB13,
PLOD2, NEAT1, TBX3, GBA1LP, TNFRSF10B, IGFBP1, TUBB2A, TIMM22, PIK3CD, JMJD6, SPOCK1, NIBAN1, F3, PEG3, ALB, CXCL8, MAGEA1, PLSCR1, PENK, PDLIM4, TGFA, STAT1, TNFAIP3, EEF1D, IFI27,
CCL20, NOP53, APOB, SERPINA1, SPINK1, PDE8B, MYBL1, S100A10, GBP2, GREB1, EIF3L, GABARAPL1, PPIB, PRAME, ANXA1, PTPRE, IFIT1, CDV3, PPIF, UGT2B4, VNN1, KDM5A, PFN2, BST2, WBP11,
COL6A1, RPS27L, MAOB, CCL4, KRT13, GSDME, SEC24C, MPPED2, MXRA7, PABPC3, FBN2, MICB, BTAF1, IMPDH2, PTPN11, PRRC2C, SLC7A1, MAMLD1, DKK1, HSPH1, ZSWIM8, FXR1, OGA, PICALM, SCG5,
TBL1X, MAP4K4, KRT15, ADAMTS5, CXCL1, MYO6, MET, NID1, PHLPP1, SFRP1, WNK1, MAGEA4, HNRNPA1, BBX, TIMP1, ROBO1, LRIG1, EEF2, ALDOB, GPR88, TMEM255A, CYP1B1, FTH1, SLC38A4, GLUD1,
PKD1P1, MME, TES, HSPA1A, G0S2, TRPS1, BLNK, SMURF2, SIDT2, DEFA5, KLRC3, ARHGEF12, SUSD5, ELF1, KLRK1, IRS2, KRT5, MPDZ, VEGFA, VCL, NDUFB8, MT2A, AGO3, ISG15, IRF9,
PLAUR, CXCL5, MX1, SLC2A2, SLC39A14, IL6ST, UAP1, FOXG1, E2F2, ZFP36L1, LDHB, PTN, NACC2, SOX10, FADS3, PLAAT3, OLFM4, LYST, CRP, SHISAL1, PSAP, TPTE, EIF6, PLXNA1, LGALS4,
DEPP1, SCRG1, AGRN, SOBP, IPO13, LUC7L3, CCNI, TKTL1, AZGP1, NCAM1, PHOX2A, NARS1, CLPX, KRAS, PSCA, C1orf54, CDKN1A, SAMD4A, WAPL, PRDX1, PLEKHA5, APOC3, EIF3D, CYP3A7, HIP1R,
MPHOSPH6, TRIM8, CXCL6, USP48, CX3CR1, PAX5, NT5E, LPIN2, TENM1, POU2AF1, SETD2, EVI5, SGPL1, NAP1L1, SPIB, SERPINB2, TNIK, GNLY, TNC, NLGN1, ANGPTL3, SELE, ODAM, UPF3A, GPX1,
U2SURP, RETREG3, ISG20, TAC1, ITGB3, DLG5, PEX11A, IER5, CLEC2D, MITF, TYMP, TBC1D12, SALL1, PTGFR, NPIPA1, PTHLH, GOLGB1, ASAP2, LAMB1, ARID4B, KCNB1, SRSF11, CYP2C9, ZNF410

Decreased expression (249):
MAP7, CXCL14, HOPX, DNMT3A, CASP2, CEACAM6, AQP3, FABP4, CASP10, ESRP1, ANOS1, TSPAN13, NREP, DAPK1, S100A9, SELENOP, GAS1, NDNF, AKR1C3, NFATC3, S100A8, CEACAM5, SPON1, KDM5D, ELN,
TAGLN, HBB, FABP5, CLIC5, TPM4, AEBP1, LXN, GUSBP3, SELENBP1, TPSAB1, LAMP5, CPA3, ACTA2, ZNF652, SPINK5, FGFR3, MALL, SFRP4, CYB5A, RETREG1, DCLK1, DCN, SFTPC, ADARB1, DACH1,
FOLR1, RARRES2, ST6GALNAC5, CDH11, IMPA2, PDGFRL, CD36, SLPI, GALNT12, MFAP4, SLC39A8, PDLIM3, CTSS, CRIP2, PLN, MYCN, CA4, RAB25, CST6, LOX, ADH1B, CITED2, FBLN1, ITGA6, SLC27A2,
SFTPD, SSBP2, FAR2, PRSS8, SCNN1B, OLFM1, TOX3, RPS4Y1, BCL11A, MAP2K6, PON3, WFDC2, NQO2, TNNC1, CRABP2, OPN3, THY1, EXPH5, RNASE6, LCP1, SCNN1A, NEBL, B3GNT2, EPCAM, LRRC17,
SPARCL1, SH3YL1, ADGRF5, SYT1, COXFA4L2, ID4, SLC15A2, ALDH3A2, F2RL1, CYFIP2, TSPAN7, EIF5A, C1QTNF3, EIF1AY, BIRC5, PMP22, MREG, COL10A1, CSTA, NETO2, STMN2, MS4A4A, TMEM50B, FRZB, HPGD,
SLC34A2, CRK, ACKR3, GDE1, BBOX1, AK1, CKS1B, NELL2, TIMM9, IL10RB, ACYP2, CHKB, GPA33, SUMO3, LIMCH1, KRT2, CELSR1, SCGB1A1, SPRY1, NEFM, PDE9A, LRRC37A3, GJA1, NR2F1, SERPINF1,
SPINT2, SDC1, MSRB2, COMP, AGR2, MRS2, KRT1, ITGB2, MARCKSL1, MYH11, LGALS2, PTGIS, MGLL, ARPC5, ACOT13, GSTA4, SFTPA2, CILP, PYCARD, LORICRIN, IDH1, SMYD3, NVL, TACSTD2, IDE,
TMEM47, PPL, TENT5A, ALDH3A1, TMEM126B, ABHD17B, NOTCH3, TSPAN1, EGLN3, FOXC1, CACNA2D2, NEDD9, PRR5L, IFT57, ASPN, MYCL, HSD11B2, EMP2, VSNL1, BGN, DCTPP1, CARHSP1, FTO, ARID4A, PPA2,
HOXD1, PDK1, CARMIL1, PTPRN2, RNH1, PLXNC1, HPCAL1, CEL, RBBP4, SCEL, GNA14, TYROBP, EPHB2, CASP1, SSR3, DSC2, RNASE1, SDC2, CLEC2B, ABCG1, SEPTIN10, HNRNPL, ADAM28, GRHL2, SLC44A4,
CFD, CXADR, CCNA2, ITGBL1, KAZN, ECI1, THBD, BARD1, MARCO, DCK, ZNF124, RBM3, SIRT3, CRYM, CENPU, OIP5, LY86, SPINK2, PPID, MCOLN1, IFITM1, HSDL2, TPPP3, PIP5K1B

Gene list: SLC22A5
solute carrier family 22 (organic cation/carnitine transporter), member 5. Polyspecific organic cation transporters in the liver, kidney, intestine, and other organs are critical for elimination of many endogenous small organic cations as well as a wide array of drugs and environmental toxins. The encoded protein is a plasma integral membrane protein which functions both as an organic cation transporter and as a sodium-dependent high affinity carnitine transporter. The encoded protein is involved in the active cellular uptake of carnitine. Mutations in this gene are the cause of systemic primary carnitine deficiency (CDSP), an autosomal recessive disorder manifested early in life by hypoketotic hypoglycemia and acute metabolic decompensation, and later in life by skeletal myopathy or cardiomyopathy. Alternative splicing of this gene results in multiple transcript variants. [provided by RefSeq, Apr 2015] (NCBI Entrez Gene Database, 6584)
Link: https://ncbi.nlm.nih.gov/gene/6584
